Organism: Homo sapiens
Source: Enrichr library LINCS L1000 Chem Pert
Set type: genes differentially expressed after treatment with a drug or compound
Resource: https://clue.io/

Up-regulated or higher (95):
TG, IL6ST, ZRSR2, PLSCR4, C5, SERPINB13, NUBP2, POLR3F, PRX, TAX1BP1, CRYGB, MNAT1, TALDO1, ZNF329, CYP2E1, ZNF93, PLSCR2, SERPINB3, DAPK1, SMARCD2, PRDM16, DNMT3L, DYNC2LI1, GDI2, SLC38A6,
ADH5, WFDC8, ZNF787, ADAM10, PLXDC1, ALG12, C2CD5, CEP76, MEAK7, SRGN, KCNAB1, YIPF1, CCL25, PODXL, ZWILCH, DRD2, HTR3A, AKR1C2, CYP2J2, CSHL1, SLC22A1, SLC30A10, RPS6KB1, SPINK2, GNG5,
GCFC2, KAT6B, CD40, SASH3, TBC1D1, POU4F2, DCAF10, ASRGL1, SNCA, GRID2, POLE2, NPY4R, SLC29A1, NQO2, RIMS2, SQLE, AK2, CDH3, SPPL2B, IL1RN, SRC, PCNA, CTF1, PTMA, TANC2,
CBLL1, THAP11, RFX1, IFT74, ZNHIT3, TRIM13, BTF3P11, HSD17B11, KCNMA1, RBM15B, NVL, ZWINT, SNAPC3, SOD2, JUN, ASAP2, SYTL2, ZNF335, SLC38A7, RFPL2

Down-regulated or lower (61):
- DEPDC5 (DEP domain containing 5, GATOR1 subcomplex subunit)
- LHX1 (LIM homeobox 1)
- MELK (maternal embryonic leucine zipper kinase)
- PTPN1 (protein tyrosine phosphatase non-receptor type 1)
- ELK4 (ETS transcription factor ELK4)
- BLM (BLM RecQ like helicase)
- HADHA (hydroxyacyl-CoA dehydrogenase trifunctional multienzyme complex subunit alpha)
- FBXO5 (F-box protein 5)
- HLTF (helicase like transcription factor)
- EPS8 (EGFR pathway substrate 8, signaling adaptor)
- GAPDH (glyceraldehyde-3-phosphate dehydrogenase)
- BABAM2 (BRISC and BRCA1 A complex member 2)
- GP2 (glycoprotein 2)
- IL1R1 (interleukin 1 receptor type 1)
- GTF2E2 (general transcription factor IIE subunit 2)
- DDX19A (DEAD-box helicase 19A)
- ANO1 (anoctamin 1)
- HEBP1 (heme binding protein 1)
- GATA3 (GATA binding protein 3)
- CDKN2D (cyclin dependent kinase inhibitor 2D)
- AQP1 (aquaporin 1 (Colton blood group))
- GFI1B (growth factor independent 1B transcriptional repressor)
- DSP (desmoplakin)
- PMS2P5 (PMS1 homolog 2, mismatch repair system component pseudogene 5)
- HLF (HLF transcription factor, PAR bZIP family member)
- PMP22 (peripheral myelin protein 22)
- DRAM1 (DNA damage regulated autophagy modulator 1)
- ANO2 (anoctamin 2)
- ZNF586 (zinc finger protein 586)
- HFE (homeostatic iron regulator)
- AKR1C1 (aldo-keto reductase family 1 member C1)
- CLDN7 (claudin 7)
- FAM13A (family with sequence similarity 13 member A)
- TMEM109 (transmembrane protein 109)
- CAPNS1 (calpain small subunit 1)
- STK25 (serine/threonine kinase 25)
- NPBWR2 (neuropeptides B and W receptor 2)
- DPY19L2P2 (DPY19L2 pseudogene 2)
- KNOP1 (lysine rich nucleolar protein 1)
- ATP9A (ATPase phospholipid transporting 9A)
- EML3 (EMAP like 3)
- FAM120A (family with sequence similarity 120 member A)
- CUL3 (cullin 3)
- VPS26C (VPS26 endosomal protein sorting factor C)
- CLSPN (claspin)
- ARRB2 (arrestin beta 2)
- ABCG1 (ATP binding cassette subfamily G member 1)
- CRB1 (crumbs cell polarity complex component 1)
- DNPH1 (2'-deoxynucleoside 5'-phosphate N-hydrolase 1)
- POP4 (POP4 ribonuclease P/MRP subunit)
- SNHG20 (small nucleolar RNA host gene 20)
- ARMC9 (armadillo repeat containing 9)
- ALDH18A1 (aldehyde dehydrogenase 18 family member A1)
- CAPRIN1 (cell cycle associated protein 1)
- HCG4 (HLA complex group 4)
- RNH1 (ribonuclease/angiogenin inhibitor 1)
- CHL1 (cell adhesion molecule L1 like)
- CENPC (centromere protein C)
- CEP135 (centrosomal protein 135)
- CHD3 (chromodomain helicase DNA binding protein 3)
- AICDA (activation induced cytidine deaminase)

Set: CPC001 HA1E 6H-tyrphostin ag 1478-10.0
